Organism: Homo sapiens
Source: Harmonizome dataset LINCS L1000 CMAP Chemical Perturbation Consensus Signatures
Set type: small molecule perturbation
Association: gene-small molecule associations by differential expression of gene following small molecule perturbation
Measurement: gene expression by L1000 assay

Increased expression (247):
MEF2A TSC22D3 LDLR ARID5B SYNE2 BHLHE40 HECA ZFAND5 CYP51A1 RPL23A TTC3 HIVEP1 PER1 MBTPS1 CCN2 RPL41 NFIL3 HSPA13 MEX3C JOSD1 SLC39A14 JUND SH3BP5 ZFP36 RPL31
PDGFB EEIG1 MARCHF6 KCNK1 RNMT KDM3A FOSL2 BACH1 BTG1 LPIN1 TIAM1 DDIT4 SERINC1 SERINC5 CLCN3 JMJD1C ELMO1 RPS18 MAFF CD55 LRRC8E JAG1 XBP1 BNIP3L RPS27
PHLPP1 DUSP5 DPYSL2 EIF2AK3 PFKFB3 MNT RPS4X CCSER2 SPAG9 GOLPH3 ADGRG1 OR7E14P RPL7A RPS23 KIF21B PER2 HERPUD1 SLC8B1 ATF3 HSP90B1 SLC1A4 PANK3 ACSL3 HMGCS1 ATF4
AACS KIAA0513 NR4A3 NPIPA1 HMGCR RAB5A DUSP8 MCL1 NFE2L1 NDRG1 TXNRD1 SOX2 PDIA5 AGO2 B4GALT4 RPL30 KCTD13 RPS10 NR4A2 SC5D ODC1 KLF9 SLC7A8 AGFG1 PDCD4
RPL9 CHSY1 TRIB1 RALGPS1 MOAP1 FOXN3 MARF1 RCAN1 SPSB1 JUNB RAPGEF2 ROPN1B CHST3 CCDC93 DNAJC6 SOX4 HSD17B7 HBEGF SPATA2L MORF4L2 IER3 DDX5 BMP6 CLIP2 HAPLN1
HIVEP2 LIF PTPRE PDIA6 KLF6 HSPA5 CEP68 NFKBIA RPS27A LSS H2AZ2 INSR STK38L IFRD1 GAS7 PLK3 HNRNPDL IL1R2 RPL32 USP11 CEBPG AKAP9 RPS6KA3 SEL1L SREBF2
STC2 YTHDC1 DYRK3 SPTBN2 WRN ARHGEF2 RGP1 MAP2 CDV3 SCD RNF103 PAWR KCNA4 CDK5RAP3 RABGGTB PIM1 SARAF GFPT1 TAB2 DNAJB6 KHDRBS3 PDZD2 QKI SQSTM1 SEC31A
NFATC2IP MCM2 GPRC5B PLCL2 TNFAIP3 RRAGD ZNF331 CSGALNACT1 CYB5R2 GID4 AGAP1 RGS2 NDEL1 UGDH TNFAIP1 PDXDC1 RPS15 NR4A1 GLI3 ITPKB CDK5R1 FAM168B SQLE USP33 ZBTB18
MSMO1 POLR3E SUSD6 ARHGEF18 ENTPD4 EGR3 SLC12A2 ELOVL5 IRS2 TUBB2B RRP12 ZC3H11A SLIT1 KLF7 SLC19A2 ABLIM1 ADAM17 ARMCX3 PKD1P1 DNAJB2 MYL7 TCP11L1 SPTLC2 SNRK PGK1
GFPT2 RPS13 SECISBP2 AP1S2 AOC2 EZR SIK1 TMEFF1 ITSN2 CDR2 ALDH7A1 TFRC PAK6 SLC38A1 EGR1 DGKD CFL1 TPT1 MAU2 WHRN SULT1C2 NPTN

Decreased expression (299):
INCENP MRPL22 THYN1 PSME2 OR7E24 CFAP68 KIR2DS4 NEB CASP1 TARBP2 LATS1 IFIT5 DPM3 APOBEC3G MMP27 PSRC1 COPS7B F2RL2 CAMK1G LINC00588 TRPC3 TRMT112 EMC9 NDUFS3 MRM2
F2RL3 TBC1D29P DEPDC1 GSC2 MRPL11 DHX35 ZNF80 PKD2L2 MRPL17 SLIRP VDAC3 FAM66D SNRPF PCDH11X SCGB1D1 MRPL40 PSMB9 LRRC14 PSMB10 SNRNP40 ATP5ME MRPS34 UQCR10 POU4F2 BABAM1
DTYMK TRPM2 IFT46 CENPX NCR3 PRORP GEMIN6 COA3 MRPL58 GPR18 PRSS23 GRM7 MCRS1 RIMS1 ITGAE UBE2C ADARB2 BOLA1 GATA2 PFDN4 S1PR5 CUL5 LSM4 TMEM258 NCR1
IL3 TRPC5 LSM7 LSM2 RTP4 LY6E KLF5 ERLIN1 AGBL5 NDUFA7 STOML2 POP4 RANBP17 MYL6B NPVF CINP RALGPS2 ELOB PLAAT4 DYNLRB1 PGPEP1 CSE1L TIMM13 ADGRV1 LGALS13
PSMB2 ASIC1 CENPA COL19A1 OR3A2 PTGDR CISD1 C1orf35 CDCA3 MRAP PGAP2 MRPS15 GRM5 KAT2A AURKA CYP7B1 ACSL5 USP49 TIMM10 AKAP5 LAG3 ELP4 SCN7A MRPL48 PSMC1
SLC25A23 RAG2 CCL7 ARL6IP5 MYDGF GSS EXOSC1 NDN ANAPC15 TMEM143 PIN4 NME3 OXLD1 F10 NHP2 MCTP2 PFDN5 VPS11 SCAND1 TCTN3 ACKR4 XAF1 VTI1B NPM3 RPL26L1
IL33 METTL17 POLR2E PACC1 POM121L2 COMMD9 MRPL16 RIPPLY3 MSX2 PPEF2 MRPS11 ZIC4 ATOX1 CYP2B6 CPNE1 PKD1L1-AS1 MPZL2 MRPL9 CNR2 SNRNP25 LINC01587 HMGB3 KNL1 ALPI RWDD1
APTX EXO5 RAD23A PSMB3 KLRD1 IFIT1 H3-4 IFNA10 NPBWR2 CNGB3 POLR3K UNC5C ELOA2 ATP5MG PRDM9 ASMTL SEC14L3 NUP37 STAMBPL1 DLG2 EOLA2-DT RNF43 DNAJC8 SNRPD3 TNIP3
ENTPD1 ANP32A ZMYM4 LPAL2 PTPRCAP FXYD1 ZBTB33 IFNG TRMU DDX23 RAD54B GPS1 TRIM48 ATP5PO MNDA XYLT2 TNP2 GADD45GIP1 SNRPD1 SF3B5 KLHL29 SIVA1 SLC4A10 NDUFB2 RAB9BP1
NDUFB7 PSMB8 C2CD2 ST6GALNAC2 RNASEH2B NUP107 FADD OR7C1 GEMIN2 CSN3 RPA2 TIMM8B ZMAT5 NDUFB6 RTF2 NDUFB8 ATP5IF1 OSM PYCARD PSME1 DNASE1L3 MYG1 CDIP1 KIF20A SPTB
IFT54 FGF20 OGFOD3 B3GALT5 H2BC3 UQCR11 PAAF1 DNPH1 GSTM5 HS3ST3B1 PSMB6 TRIM21 ZHX3 SH2D4A CBY1 ZNF205-AS1 IL12RB1 NEDD8 WNT3 ANKRD36BP2 EIF2B3 TZMP1 GALT UMPS CCR1
GTF2H5 GRM4 MZT2A RAD51C HEMK2 SLC27A5 MC3R NTF3 LRP5L ASIC2 XRCC3 PPIH AMOT RAG1 ARL6IP4 SKP2 SPP2 GZMM NYNRIN COX17 PSTPIP1 TECTA TAS2R13 IL12B

Set: BRD-K10459972
